Organism: Homo sapiens
Source: Enrichr library L1000 Kinase and GPCR Perturbations
Set type: genes differentially expressed after knockdown, knockout, mutation or overexpression of the named gene
Resource: https://clue.io/

Up-regulated or higher (300):
AACS, ABL1, ACVR2A, ADAM22, ADAMTS20, ADCY9, ADGRG3, AFDN, AGBL3, AHCTF1, AICDA, ALOX12P2, AMBP, ANXA2P3, APBB1, APOL3, ARHGEF12, ARHGEF15, ARHGEF17, ARMH3, ASMTL-AS1, ATXN3, AVIL, AVPR2, B3GALT5,
BAK1, BBX, BCKDK, BCL2L13, BLCAP, BPI, BTBD8, C1QL1, CACNA1G, CAMKK2, CANT1, CASP10, CBLB, CBLIF, CCDC25, CCDC28B, CD93, CDIP1, CDR1, CDX2, CEACAM4, CEP41, CFAP46, CHTOP, CLEC2B,
CNOT8, CNTNAP3B, COL6A1, COL8A1, COQ8B, CORO1A, CRYBG2, CRYGB, CSGALNACT2, CTNNA1, CUEDC2, CUL9, CXCL2, CYLC1, CYLC2, CYRIB, CYSLTR1, CYTH2, DCAF10, DCLRE1B, DDR1-DT, DDR2, DENND4B, DGCR2, DLGAP1,
DMPK, DNAI4, DNAJC13, DOP1B, DRD1, EDA, EEA1, ELOA2, EPB41L4A-DT, EPPIN, ETV2, FBP2, FMNL1, FSCN2, GABRA6, GARNL3, GBX1, GDAP2, GDPD2, GGA1, GH1, GLG1, GNAT3, GNPDA1, GRIP1,
GSDMB, GTPBP10, H1-1, H2BC11, H2BC14, H2BC7, H3C8, HAUS5, HCG4B, HCG9, HEXA, HLCS, HOXA4, HOXA5, HOXD12, HRH3, HS1BP3, HSPB3, HTR1A, HTR2C, HTR4, HTRA1, IFNA6, IFNW1, IGFBP2,
IL1RAP, IMPG1, INTS1, IQSEC2, IST1, KAT2B, KATNBL1, KCND1, KCNMB3, KERA, KIAA0753, KRT12, KRTAP2-4, LAMTOR2, LDLR, LINC00474, LOC100130331, LY6G6E, LZTS1, MAD1L1, MAGEB3, MAGEB4, MAGEC3, MAP2K5, MAP2K7,
MAP3K14, MAPK7, MAPK9, MAPKAPK5, MATR3, MC2R, MCF2, MDFIC, MEOX2, MFHAS1, MGA, MGC13053, MICAL2, MKRN3, MKRN7P, MLH3, MMP16, MORC3, MUC2, MYF5, MYH1, MYO10, MYO1F, MYO7B, N4BP1,
N4BP3, NDC80, NECTIN2, NEK11, NES, NFATC3, NIPBL, NOL7, OBSCN, ODR4, OR11A1, OR2F1, OR2F2, OR3A1, OR3A3, OSBP, OTOF, P2RY4, PACS2, PAFAH1B2, PCDH11Y, PCDHA6, PCDHGA11, PDGFB, PFKFB2,
PISD, PLA2R1, PLPPR3, PNP, PPIL6, PPP1R37, PPP2R3A, PPP2R5E, PPY2P, PRKG1, PRSS50, PTGIR, PTPN21, PXDN, RAB28, RANBP10, RAPGEF4, RARS2, RBMXL2, RFX1, RFX3, RIPK4, RPIA, S100PBP, SAMD14,
SAMD4B, SAMD9, SCN9A, SCRN1, SERINC3, SERPINB13, SH3BP5, SIGLEC8, SIX2, SLC1A7, SLC27A3, SLC2A4, SLC30A4, SLC4A10, SLC4A5, SLC9A3, SMARCC2, SMG7-AS1, SMIM2, SNX1, SOCS3, SOX4, SPATA1, SPATA31C2, SSBP2,
STAM2, STK38, TAF6, TBC1D31, TBX4, TBX6, TDRKH, TECTA, TEX12, TGIF2, THOC1, TLL1, TLL2, TM4SF5, TMBIM1, TNNT3, TOP6BL, TOX4, TP53I11, TRAPPC6A, TRAPPC9, TRPC1, TRPC3, TRPC5, TRPM1,
TTC22, TTC38, TTTY2, TUBB7P, TXNIP, URGCP, USP32, VDR, VIL1, VPS13B, WLS, WSCD2, XCR1, ZBTB7A, ZFP36, ZNF132, ZNF155, ZNF157, ZNF274, ZNF292, ZNF440, ZNF613, ZNF667, ZNF688, ZPR1P1

Down-regulated or lower (300):
ILK, SYT2, P2RY6, TRAPPC14, GORASP2, AKIRIN1, GSTT2, ATP6V1F, ANKS1B, KCNJ6, PPP2R5D, GPR75, SSTR1, L2HGDH, PIGC, MYOD1, THRA, HIP1R, HLA-DMA, SRP9, SLC25A31, CEP76, CADPS, LOC157562, MBTPS1,
KRT84, PIN1, ZNF8, LUC7L2, GMCL1, CBL, KIF15, URB2, TAF6L, PHF8, ACSBG1, DECR2, JADE1, CCDC86, MTMR10, PTPRJ, BIRC5, BUB1, DMWD, IGKV1D-8, DCAF1, HSP90AA1, PMPCB, PRRG2, APPL1,
TOR1AIP1, PGBD5, RPS24, WNT4, TRBV10-2, SLC17A2, BECN1, CABP1, KCNQ3, BCKDHA, CAPN6, CINP, NUMA1, SEC13, HS3ST1, ITSN2, ODAM, SNHG20, CD8B, KCNC4, KBTBD4, LANCL2, CDH20, MUC3A, AKAP6,
NUDT15, GRM3, SPCS3, ATG4B, USP49, DCUN1D4, MTDH, HAND2, CDK5R2, C16orf95, RCN2, ZNF646, CA5BP1, PIK3C3, KRT37, EMC1, CD6, TCEAL1, CD47, NAV2, NFATC1, TLK2, SMAD6, RHBDD3, OR52A1,
TSC22D2, CELF3, KRT10, GIN1, HYAL3, RSU1, RABL3, WNT8B, NPPA, TIMM13, TJP1, PVR, SLC19A1, FOXRED2, ATP2B4, DHODH, RABIF, ACAA1, TBC1D19, MTIF2, TMEM242, LPAL2, ARF6, FASTK, DZIP3,
NCKAP1, SOS2, CDH18, PER2, ATP6V0C, GFOD2, WASF3, TRPM3, MAGT1, CAPN10, GPR107, RPL13P5, TMEM161A, PPM1G, MAU2, CNOT9, NUP43, SLC35A1, DNAJC3, DICER1, HTR7P1, UBXN4, TIMELESS, ASCC3, RBBP5,
RPP30, HEATR1, REEP2, MEGF9, SENP5, CD72, EIF2B1, GAGE1, ACRV1, CCNB1, RPL13A, XYLB, PDIA6, CXCR3, ATG3, HSPA4L, DDX18, HNRNPR, LDB2, NUBP2, MMS19, KDELR3, PPIG, TCP11, PROC,
FBXO41, CNTN1, KIF5A, TMEM208, ATF7, HTR2A, MRPL4, KIF20B, SERP1, DDB1, SAYSD1, KCNV1, ZHX3, RNF220, GAA, BORCS8, CACNA1D, SRSF2, CRELD2, NACA, PDPR, GP6, RPS20, HSPA8, PCNA,
JAK3, NAA80, CCDC134, MYLK, MRPL19, SLC13A2, RNFT1, PEX16, DGKQ, TAS2R16, LSG1, PTTG1, AURKAIP1, COL18A1, ULK4, LYRM1, FANCA, SOSTDC1, CPNE6, RFC5, CFL1, EXOSC2, BAD, DMAC2L, CAMK2G,
EIF4B, MED27, ZBTB48, PRC1, ELL, DONSON, SDHB, KLK13, CSDC2, TAOK2, SLC7A6, MKRN2, SNRPE, CLASP2, PAK1, SSR1, SLC18A1, PITPNB, SCAND2P, HLA-DMB, EPHA5, PLK3, CHRNB3, PARP1, KIR3DX1,
AGFG1, ASCL1, RPS15A, CYCS, GRIN2B, RIMBP2, AARS1, NSUN7, TUBA8, CHAC1, SUPT7L, PIP5K1A, ATXN7, IGHG1, TMPRSS6, LIAS, DMTN, CDC45, GABRA3, ORC5, TRABD, RPL32, APIP, SMARCA2, SNRNP27,
BRCA1, IFT122, FUBP1, CYP2C9, PSG2, PPFIA3, UNC45A, PTPN11, FEV, INCENP, SLC39A9, MAN1A2, CDT1, RRP1B, BTD, MAP3K6, LRCH1, CCDC9, CNOT1, NEUROD6, FXN, MTUS2, CDX4, ZNF510, TM9SF1

Gene set: CAMKK2 knockdown 96h PC3
